Organism: Homo sapiens
Source: Harmonizome dataset NIBR DRUG-seq U2OS MoA Box Gene Expression Profiles
Set type: drug perturbation
Association: gene-drug perturbation associations by differential expression of gene following drug perturbation
Measurement: gene expression by RNA-seq

Increased expression (32):
TIMP1, FDPS, MVD, AP1M2, KRT17, EEF1D, FDFT1, C19orf33, BLOC1S1, ERG28, DHCR7, COX6B1, C12orf57, RPL18A, TIMM8B, SERF2, LMBR1, DPM3, TUBA1A, RPS9, FASN, LGALS1, GPX4, S100A2, TNNI3,
RPL18, IFITM2, RPS15, RPL37A, RPL29, MT2A, S100A13

Decreased expression (13):
- EDN2 (endothelin 2)
- SNX5 (sorting nexin 5)
- PRPF19 (pre-mRNA processing factor 19)
- MAGEA8 (MAGE family member A8)
- JPT1 (Jupiter microtubule associated homolog 1)
- ACKR3 (atypical chemokine receptor 3)
- CRABP2 (cellular retinoic acid binding protein 2)
- DNMT1 (DNA methyltransferase 1)
- MAGEA3 (MAGE family member A3)
- XPO1 (exportin 1)
- SZRD1 (SUZ RNA binding domain containing 1)
- TSC22D1 (TSC22 domain family member 1)
- ERLEC1 (endoplasmic reticulum lectin 1)

Set: BA-29-OX17_1uM
Dose=1uM, 2-(Ethylamino)-1-[4-[5-methoxy-2-methyl-4-[[4-(2-propan-2-ylsulfonylanilino)pyrazolo[1,5-a][1,3,5]triazin-2-yl]amino]phenyl]piperidin-1-yl]ethanone, ALK Inhibitors targeting ALK (Novartis, 68256560)
Link: https://pubchem.ncbi.nlm.nih.gov/compound/68256560
